# Mapping Allelome Tissue-Specific Allelic GSE75957 6

Organism: Mus musculus
Source: Enrichr library RNAseq Automatic GEO Signatures Mouse
Set type: genes differentially expressed between conditions of a GEO RNA-seq study

Up-regulated or higher (250):
1700034J05Rik, 2410024N13Rik, 4932414N04Rik, 7530428D23Rik, A630010A05Rik, Abca8b, AC182748.2, Acmsd, Acss3, Actn2, Adam28, Alyreffm1, Angptl3, Angptl7, Ano4, Anp32-ps, Apoc4, Armc2, Ascc3, Atp8a1, Avpr1b, Awat2, B130006D01Rik, B3galt2, BC030499,
Birc6, Bmal2, Brsk2, C87414, C920009B18Rik, CAAA01147332.1, Ccdc107, Ccdc116, Ccdc141, Ccdc30, Ccdc60, Ccser1, Cdkal1, Cela2a, Cenpc1, Cep290, Cfap45, Chml, Cimip5, Clasp2, Cntn1, Col10a1, Cop1, Creb5, Crebbp,
Csde1, Csnk2a1-ps3, Ctrc, Cyp2j5, Dmxl1, Dync2h1, E030018B13Rik, Eprs1, Esp6, Fam229b, Fam236f, Fat1, Fcer2a, Gls, GM10038, Gm10177, Gm1043, Gm10643, Gm10842, GM10974, Gm10985, GM11027, Gm11653, Gm11879, Gm12103,
Gm12106, Gm12439, Gm12529, Gm13002, Gm14239, Gm14391, Gm14410, Gm14414, Gm14569, Gm14740, Gm14884, Gm15185, Gm15530, Gm15812, Gm15878, Gm15916, Gm15971, Gm16125, Gm16147, Gm16503, Gm16523, Gm16588, Gm17137, Gm17195, Gm17205,
GM17374, GM17420, GM17571, Gm17956, Gm18186, Gm18422, Gm18821, Gm18988, Gm19104, GM20678, Gm21748, Gm21769, GM21860, GM21897, GM21961, GM21962, Gm2223, Gm2531, Gm27006, Gm29666, Gm3973, Gm4034, Gm4246, Gm42883, Gm43540,
Gm43967, Gm44060, Gm44922, Gm4791, Gm5108, Gm5316, Gm5526, Gm57858, Gm6211, Gm7816, Gm8367, Gpr18, Gpr21, Gpr22, Greb1l, Grk1, Grm5, H2bc4, Herc1, Hmgn2-ps, Il18r1, Il18rap, Insyn2a, Kbtbd8, Kcnab1,
Kcnip4, Kctd4, Klhl28, Klhl31, Klre1, Larp4, Lcor, Lcorl, Lrrc74b, Lrtm1, Lyrm1, Mesp2, Mgat4c, Mid1, Mrpl23-ps1, Ms4a4b, mt-Atp8, Mterf3, Mtrnr2l7, Ncapd2, Ndnf, Nlrp12, Npat, Nup98, Ocstamp,
Omg, Opn1sw, Oscp1, Pank3, Paqr3, Phkg1, Phxr4, Pi15, Pign, Pik3c2a, Pot1b, Ppp1r12a, Prokr2, Prss55, Ptar1, Ptbp2, Rab27b, Rbm15, Rbm4, Rc3h2, Reg2, Rhox4d, Rimbp2, Rnf225, RP23-146N20.3,
RP23-417L14.6, RP24-502D8.3, Rpl10-ps3, Rpl31-ps8, Rps12-ps19, Rtl4, Sell, Senp7, Setx, Six6, Skint4, Slc10a1, Slc22a19, Slc6a18, Slfn9, Snapc3, Snhg11, Spaca7b, Spta1, Stag2, Stap1, Strbp, Tbxas1, Tfcp2l1, Tgm3,
Tma7-ps, Tmeff2, Tmprss11a, Tnfrsf13c, Tnpo1, Traf5, Trhr, Uba52rt, Ubb-ps, Ube2d2b, Ube3a, Uggt2, Usp9x, Vps13a, Vps50, Wdr46-ps, Zbed6, Zbtb35, Zfp1001, Zfp267, Zfp280d, Zfp800, Zfp97, Zfp979, Zkscan1

Down-regulated or lower (250):
Gm11224, Bicra, Gm20056, Ftl2-ps, Npnt, Scaf4, Gm11408, M6pr-ps, Gm12669, Gm12444, Rpl10a-ps4, Setd1b, Rpl17-ps5, Gm4459, Cbfa2t3, Rtraf-ps, Polr2a, Gdi1, Mmp15, Gm4875, Gm9790, Scaf1, Gm9892, GM20671, Wbp2,
Gpi-ps, Gm6808, Gm11824, RP23-325D10.3, Por, Fndc4, H2-K2, Rps2, Zfp36, Wsb2-ps, Gm12791, Gm9794, Vamp2, Pigt, Gm5552, Rpl19-ps12, Syna, Actg-ps1, Eml2, Rpl7-ps7, Mmp14, RP23-145I16.3, Prrc2b, Gm10232, Xlr3d-ps,
Ctdnep1, Ccdc97, Gm11222, Card10, Fam193b, Fbrs, Rpl36-ps3, H2-Q2, Cdh24, RP23-348F1.1, Krt78, Mnt, Hsp25-ps1, Ubqln2, Tcf7l1, Pcbp2, Adgrg1, Gm44911, Rpl7a-ps5, Eef2-ps2, Med25, Arhgef1, Fbrsl1, Gm12966, Gm6451,
Gm11803, Gm43841, Gm8458, Gm5421, Dot1l, Mbd6, Shank3, Ptpn23, Ier2, Gm43369, Gm13623, Slc39a1-ps, Tbkbp1, Inf2, Eif5b, Kcnd3, Gm14044, Gm4784, Cdc34b, Gm4202, Gm6733, Casc3, Cuedc1, Gm6580, R3hdm2,
Llph-ps1, Mtss2, Gm43743, Ncor2, Rpl39-ps1, Cdk11b, Sema4g, Ddi2, Arhgef25, Gm14017, Brd4, 5730507C01Rik, Hnrnpa3, Tprn, Phlda1, Gm5855, Rgma, Gm7407, Rxrg, Rpl10, Cds1, Gclm, Gm8615, Zfp395, Tmem94,
Abcd4, Gm11407, Dvl3, Gm12420, Zfp362, Gm3375, Gm5835, Gm11410, Gm5939, Fam219a, Selenok-ps8, Gm6085, Gm8494, Gm15428, Gm6916, Tox2, Gm10241, Gm45234, Dtx3, Gm14519, Pabpn1, Gm2420, Gm5539, Gm14442, Rps25-ps1,
Eif4ebp2, Bex2, Gm10193, L1td1, Parvb, Gm8741, Rnf44, Gm4076, Kdg4-ps1, AI661453, Gm13268, Tmem106a, Atp6v0c, Gm7832, Gm15542, Proser1, Myadm, Ppp1r2-ps4, Sec61g, Stx1b, Gm7984, Gm8737, Gm8396, Hnrnpul2, Itga5,
Srrm1, Lasp1, Eif5al3-ps, Gm5148, Gm16380, Zfp703, Prr5, Bkgd, Tob2, Gm5329, Crlf1, Ppp1r37, Gm6548, Kdm6b, Gm4462, Ripor1, mt-Co1, Gm8617, Rps15a-ps7, Nr4a1, Bahd1, Fblim1, Gga1, Pax2, Gm1866,
Gm5510, AC245272.1, Ppig, Tnrc18, Gm3436, Cox6c2, Zfp574, Cxcl16, Rela, Fhip2b, Micall1, Gm15899, Gm7553, Setd1a, Gm12696, Arnt, Rbx1-ps, Gm6612, Rpl15-ps3, Gm18551, Dlk1, Srrm2, Rhbdd2, Gm7993, Muc1,
Ei24, Gm5564, Gm5776, Camta2, Rpl23a-ps3, mt-Cytb, Nphs1, Fam53c, Anxa11, Gm35106, Gm7809, Capn15, Gm8826, Apobr, Gm13461, Rps4x-ps, Leng8, Eif3s6-ps4, Ppp1r13l, Gm7901, Gm6863, Gm4374, Atf5, Rhog, Caskin1

Study: GSE75957
